Organism: Homo sapiens
Source: Enrichr library LINCS L1000 Chem Pert
Set type: genes differentially expressed after treatment with a drug or compound
Resource: https://clue.io/

Up-regulated or higher (63):
- ADD3 (adducin 3)
- AGTR1 (angiotensin II receptor type 1)
- ALDH1A3 (aldehyde dehydrogenase 1 family member A3)
- ATP10B (ATPase phospholipid transporting 10B (putative))
- ATP2B1 (ATPase plasma membrane Ca2+ transporting 1)
- BTG3 (BTG anti-proliferation factor 3)
- CD36 (CD36 molecule (CD36 blood group))
- CDH1 (cadherin 1)
- CLC (Charcot-Leyden crystal galectin)
- CXCL12 (C-X-C motif chemokine ligand 12)
- CYP1B1 (cytochrome P450 family 1 subfamily B member 1)
- DACH1 (dachshund family transcription factor 1)
- DDX3Y (DEAD-box helicase 3 Y-linked)
- EIF1AY (eukaryotic translation initiation factor 1A Y-linked)
- EREG (epiregulin)
- ETS2 (ETS proto-oncogene 2, transcription factor)
- F3 (coagulation factor III, tissue factor)
- FGF2 (fibroblast growth factor 2)
- FHL1 (four and a half LIM domains 1)
- FKBP1B (FKBP prolyl isomerase 1B)
- FOXF1 (forkhead box F1)
- GNB5 (G protein subunit beta 5)
- GPM6A (glycoprotein M6A)
- GSTM3 (glutathione S-transferase mu 3)
- HACD1 (3-hydroxyacyl-CoA dehydratase 1)
- HLA-DQA1 (major histocompatibility complex, class II, DQ alpha 1)
- HLA-DQB1 (major histocompatibility complex, class II, DQ beta 1)
- IFITM1 (interferon induced transmembrane protein 1)
- ITPRID2 (ITPR interacting domain containing 2)
- KDM5D (lysine demethylase 5D)
- LMO4 (LIM domain only 4)
- LPL (lipoprotein lipase)
- MALL (mal, T cell differentiation protein like)
- MAMLD1 (mastermind like domain containing 1)
- ME1 (malic enzyme 1)
- ME2 (malic enzyme 2)
- MEIS2 (Meis homeobox 2)
- MGLL (monoglyceride lipase)
- MT1E (metallothionein 1E)
- NR3C1 (nuclear receptor subfamily 3 group C member 1)
- ODC1 (ornithine decarboxylase 1)
- OLFM4 (olfactomedin 4)
- PCSK6 (proprotein convertase subtilisin/kexin type 6)
- PLAGL1 (PLAG1 like zinc finger 1)
- PSAT1 (phosphoserine aminotransferase 1)
- PTGS1 (prostaglandin-endoperoxide synthase 1)
- REEP5 (receptor accessory protein 5)
- RGS5 (regulator of G protein signaling 5)
- RPA3 (replication protein A3)
- RPS4Y1 (ribosomal protein S4 Y-linked 1)
- SEMA3A (semaphorin 3A)
- SERPINE2 (serpin family E member 2)
- SLC7A5 (solute carrier family 7 member 5)
- STC1 (stanniocalcin 1)
- STOM (stomatin)
- TENT5A (terminal nucleotidyltransferase 5A)
- TGFBI (transforming growth factor beta induced)
- TMEM158 (transmembrane protein 158)
- TMEM47 (transmembrane protein 47)
- TSPAN3 (tetraspanin 3)
- TSPAN4 (tetraspanin 4)
- TSPAN7 (tetraspanin 7)
- VDAC1 (voltage dependent anion channel 1)

Down-regulated or lower (57):
ACSL1 ARHGEF3 B3GNT1 BAMBI CA12 CALM3 CCNA2 CCNF CDK7 CDKN1B CRYBG1 DLK1 DNAJB1 EIF5 ELP1 ERBB2 FBP1 FOXO3 GATA3 GLUL HSPA1A HSPA2 HSPA6 HSPA8 IER2
IER3 IGF1R IRS2 JMJD6 KRT14 KRT7 LPAR6 MAFF MAPKAPK3 MARCKS MED1 MYC NEAT1 NET1 NFKBIA NOP56 PARP2 PDLIM1 PIK3R1 PLIN2 RPP38 SUV39H1 TACSTD2 TGFBR3 TLE1
TNFSF10 TP63 TSKU UCP2 VGLL4 XBP1 XIST

Set: LJP008 MCF7 24H-mitoxantrone-10
